Gene set: CRCGN016_MCF10A.TP53.M_24H:C20
Species: Homo sapiens
Database: Harmonizome dataset Carcinogenome Chemical Perturbation Carcinogenicity Signatures
Description: mitoxantrone 3.33 um perturbation at 24 h in MCF10A.TP53.M (Carcinogenome)
Set type: small molecule perturbation
Association: gene-small molecule perturbation associations by differential expression of gene following small molecule perturbation
Measurement: gene expression by L1000 assay

Increased expression (1000):
MCOLN1, PAF1, FOXO4, RBKS, PMAIP1, ALDOC, PLA2G15, TRIB1, DNAJB2, TERF2IP, H2BC12, ATF5, GADD45B, PRAF2, CADM1, STIMATE, PTGS2, COMP, ATF3, HMOX1, CCL3L3, CRELD2, LGMN, SPAG4, TIMP2,
ATG2A, TBCC, PSMD2, ISG15, H1-2, CSRNP2, UBR7, SDC3, DDB2, TRIM45, PHKG2, ZNF232, LIN37, STXBP2, SKIC2, DUSP14, DNMT3A, ABHD4, IP6K2, DRAP1, CALCOCO1, YPEL1, JOSD1, CCNA1, TUFT1,
UBE2A, NACAD, CDPF1, ATP6V0D1, ARID5A, YIPF1, CXADR, MTCH1, UBE2L6, MOSPD1, IL23A, YIPF3, MED9, S100A13, USB1, BECN1, TJAP1, LSR, ID2, SLCO3A1, DOHH, MEA1, H2AC6, TRIM21, OASL,
GDI1, UBQLN2, RAP1GAP, IFIT3, MISP, DHX58, RNF25, RELB, SPATA2L, ZNF14, CERS4, WDTC1, TXLNA, IRF7, KDM6B, ALAS1, GATA2, CCL4, HNRNPC, DAZL, IFI27, MAGEA9B, ISG20, RMC1, CNRIP1,
DNAI4, PPP2R5B, BBLN, TMEM45A, ARMCX5-GPRASP2, ZNF536, IFI6, APOL2, WFS1, CDKN1B, MARCHF2, ABHD8, ZBP1, DNAH17, SHFL, PICK1, MAPK7, HERC5, DYRK3, ST6GALNAC2, ZNF446, MAF, MAP1LC3B, CTAG2, KIAA1614,
FOS, GOLT1B, LILRB5, ADAP2, IRF9, H2AC19, BABAM1, PGK2, PDK2, SLC25A4, TOB1, CD180, BSDC1, MAD2L1BP, ERCC3, SNIP1, DERL1, CANT1, FURIN, USP36, TBC1D17, HSPA2, CHAC1, TMEM59, EFNB1,
CDK11A, LOC122526780, MON1B, TOP3B, PODNL1, TMUB2, P4HA2, APOL1, DDX43, ANKRD37, DRC3, HLA-F, ACKR3, ADRM1, BTG3, DDA1, SAFB2, HSPA1A, CEBPA, TSGA10, IFIT2, INA, ZNF432, AGL, GABARAPL1,
GPATCH3, CD55, BAMBI, TEX14, INPP5K, TNFAIP8L2-SCNM1, SAP25, PIK3C2B, CHRNA10, RING1, IRF3, JUN, IFI35, RUSC2, ABHD6, TKTL1, ASPN, CCDC71, FUT1, GALNS, ESS2, RTL8A, CTSL, MAP6D1, TNFSF9,
RTP4, UBE2Q1, SEC14L5, ZNF45, USP18, FBXO46, CLEC4M, LY6G6C, GLRX, WHRN, SUGP1, STAG3, CHP2, HSD17B14, WIPI1, PELI1, ZNF821, IZUMO4, CEMIP, H2BC5, TRNAU1AP, GAA, ATG13, LOC114841035, ANO2,
IER5, RNF103, AOPEP, ZNF345, IGFBP3, H2BC21, DERL2, BRME1, ACADS, RHBDD3, CASP7, COLEC12, WDR44, TAF1C, RSAD2, SCPEP1, SOX4, GTF2B, MAGEA8, TNFAIP1, JUND, GUSB, CENPT, G6PC2, STX4,
FZD7, PLPPR4, TESK2, COL9A2, PPFIA3, RARRES2, CDKN2C, DUSP8, TNF, RALA, ZNF415, MAG, TRIM62, PPP1R13B, VAT1, ATOSB, SAMD9, KLHL25, CNPY3, CTSF, DNAI1, ZC3H12A, EGFL6, OTUB2, BAK1,
VASP, FDXR, LIMS2, KLF11, SIRT2, ZC2HC1C, VAV1, KLK1, ZNG1A, ADRA2B, FAM53C, TMED1, MEP1B, KBTBD4, ICAM5, SQSTM1, CHST5, TAOK1, CHRNA9, PIGT, CSRP1, AIRIM, WNT11, GTF2F1, CYP26A1,
CREB3L4, NCF2, SARAF, LZTS3, CYP21A2, KLHL21, PHF1, IL22RA1, DFFA, TXNL4B, HSPA1B, SAMSN1, SKIL, CXXC4, NDRG4, TRIM36, RNF19B, CRYBB1, AP1G1, ZNF668, EDN1, CCNE1, CYB5R2, BSCL2, CNTN2,
PRR13, REM1, DRD1, KLF13, ZBTB3, LZTR1, HOXD1, MX1, ADAM2, DCAF15, PRAMEF12, TMEM140, ARHGAP4, SLC8B1, ULK1, MAP9, CHST4, CASP9, PSMB10, SERF1A, ULBP2, H2AC7, KCNK1, IST1, PDE1B,
TRAFD1, CNNM4, ABCC5, SDF2, RPF1, MRPL37, HAPLN2, CHIC2, NFKBIE, CHKB, CLDN1, NPR1, SLC35B1, ZNF324, SLC10A3, FUT5, SSTR3, ZNF180, LYPD1, BCL9, FHL2, NCDN, TTBK2, KIF26B, ERO1B,
TRIM49D2, SDF2L1, ELAVL3, RBM22, VAMP1, WRNIP1, PARD6A, SLC6A1, SGTA, PLGLB2, DEF8, NEIL1, CDKN2AIP, ARSA, ZNF688, ASIC3, TSPAN15, C5AR1, IFT70A, PCDH8, LAGE3, EVI2A, ZFTRAF1, CARD14, USP11,
PCDHGA11, PDE6D, CYSLTR2, ACVR2B, CSAD, GSDMB, HYOU1, CEMIP2, FAM90A1, MZB1, PCDHGA9, ADAMTS12, SERPINI1, MYL6, CLN3, NDST4, ALK, DEDD, CNNM2, LGALS9C, KLHL26, DUSP10, PMP22, MAP3K11, CRX,
HMG20B, HAL, ZBTB39, GNG7, CFAP45, HOXC5, SAP30L, SOX3, IL17RA, CRLF2, SLC25A44, GPR137B, DZANK1, SAYSD1, MAGEA6, MYO1F, RGS16, PKDREJ, FBXL12, PTK7, SAMD14, SYNDIG1, GCC1, ITM2C, SALL2,
USP29, LRRC49, AGRP, PAOX, CIAO3, BRINP1, NUAK1, CDKN2D, ATMIN, STARD3, SCAND1, CTSK, FST, COG4, MMP1, BORCS8, TAF11, LOC102723713, N4BP1, MYCL, TOR1B, SUPT7L, C6orf89, CYTH2, ICAM1,
TUBAL3, SERPINE1, ZDHHC11B, TMPRSS5, IFT20, ABCB6, POU4F2, TOPORS, RABEP2, TGFB3, RNF122, AJAP1, DLX2, SENP2, COL7A1, GBA1, HEXIM1, PPP1R14D, DIPK1A, TSNAXIP1, TIMELESS, GMEB2, NINL, KLF10, CATSPERH,
PCDHA10, TRIM39-RPP21, DDRGK1, NR4A2, SPIN2A, STEEP1, ATG4B, ATPAF2, TINF2, SLC9A5, PTBP2, SV2C, MXRA5, AIPL1, CRABP2, IFIT1, RNASE12, CDH22, SLC49A3, OLFML2A, SPI1, CNPY3-GNMT, NINJ1, APOL3, KRT32,
CDK5RAP3, MOBP, RCE1, DNAH6, GABARAPL2, ZNF75D, ARHGEF2, RBMY1J, CCDC92, TCP11, KCNMB4, CDSN, IFI44, ADGRD2, GBP2, AQP8, GCG, RCBTB2, KCTD17, CMKLR1, RPGRIP1, GAGE8, MSLN, PLA2G4C, PPP1R16B,
ZNF225, LRFN3, CCN3, PYHIN1, ACHE, CHRNA6, STX5, CCL27, TRIM13, RAPGEF5, TUBA3C, FKBP6, FAM32A, SCN1B, VWA5A, HOXB5, CNPY4, SYP, H2BC3, NUAK2, SEMA6B, KCND1, PRSS50, LSG1, ANGPTL2,
BRDT, FKBPL, FNDC11, SHCBP1L, ZNF212, CDR2L, RANGAP1, CYP24A1, HAO1, DECR1, STARD5, CDK2, SLC4A8, GPR6, KLHL24, CEP72, PRKCI, FASTKD5, APEX2, SLC29A3, JUP, TULP2, ABCA7, LIN7B, IRF1,
SLC2A6, PWWP3A, PTP4A3, OTUB1, PSMD4, PHF21A, KATNB1, WASHC5, SH2D2A, GP9, MOG, HOXC4, FKBP8, TMEM127, STAB2, NDRG1, UFM1, PEX16, SMPDL3B, SLC38A3, TESK1, RPS6KA6, CROT, EXOC3, ALOX5,
H2BC4, MUC2, SEC14L4, SHARPIN, CCNE2, GRK5, APLP1, MMP2, KRT2, COL11A1, CELF3, TSPYL2, MMP10, IFIH1, DOC2B, PIK3IP1, TIMM22, TASL, BTN2A1, UCN, TTLL7, SEPTIN4, SDHA, PDGFA, RECQL,
CACNA1C, NR5A1, CCDC106, CELA2B, SUCO, ZFPM2, TGIF2, GPR153, H2AB2, PCYT1B, ZNF79, CLDN14, RIGI, CCDC9, DEGS1, GPR137, PRSS16, PLEKHO2, PPP1R15A, SPSB1, PSMB9, IP6K1, MAGEL2, SRD5A2, SNTG2,
TMEM94, CASP2, CCRL2, PSMC3IP, CD37, APOL6, KIF17, CAB39L, GTF2E1, SMG8, KLRG1, REX1BD, GPR15, APBB3, HSD17B6, SIL1, UROD, DBF4B, THAP7, BET1L, RBM15B, FOSB, PLA2G6, SLC25A23, H4C15,
MUC13, ADGRE5, LDB2, RNF186, ILKAP, IRGQ, DNAJC28, HTR2C, IRF2BP1, OVCA2, TCP10L, CACNA2D2, TREX2, MKNK1, SCNN1D, NEUROG3, ZNF331, IFT27, VCPKMT, IL37, FBXL18, ZXDB, ZNF222, CXXC1, NAA40,
IL1R1, BCAM, ASTE1, FEM1C, FICD, CREM, ITGAV, NECTIN3, BNIP3, AUP1, MADD, SNX15, RUNX3, AIFM2, ATP2B1, HLA-G, MPP2, CCL20, MACO1, SNAPC2, DHX16, FGF18, PPM1E, NCAPH2, FMNL1,
CYB5R3, GJC2, BTG1, PTPN7, PLSCR2, GABARAP, CCR9, OTUD3, BNIP3L, INHBE, NUDC, FGF12, INHBC, PAGE1, CCN5, SLAMF1, RETREG2, PAEP, ANKRD36C, ERBB4, LOC124905743, UFD1, BCOR, LHB, CAVIN1,
KIAA0930, PHTF1, PLAAT2, CRYGB, EIF2B4, TCIRG1, H2BC11, SLC7A8, EML1, ACTR8, SIRT1, LMNA, ACVR2A, ZNF646, NOSIP, MNT, RNF5, FZD10, KRT3, WDR62, ZDHHC3, ZCWPW1, QRICH1, IL25, MXI1,
ZNF423, SEMG1, FGFR4, LTA, S1PR5, FAM13B, OSER1, PLEKHO1, CYTH4, MIS12, CPA2, GNLY, ADORA2A, SBDS, SYCP1, XKR8, VPS16, SUPV3L1, GNGT2, ACADVL, SF3B4, OGFR, PRAMEF13, CHN1, KCNJ14,
SAA4, BEGAIN, SLC12A2, TMSB4Y, PNOC, PAX3, NUP62CL, HEXA, C3AR1, DMPK, MAGI2, FOLR3, GPR162, OSR2, GRAMD1C, CCDC121, TOX4, NAP1L3, SYF2, BSG, ZCCHC2, ARRB2, FAM76A, ZNF358, EIF5A2,
PPP4R3B, TICAM1, H2BC9, HTATSF1, TAS2R3, PSORS1C1, BTG4, WRAP53, PDIA2, DNAI7, ETV7, VRTN, NXN, NCSTN, DAPK3, MOGAT3, PIP5K1C, XAF1, NEU2, KATNIP, KCTD2, CIC, BAG6, IL6, VPS39,
CDKN1C, ST8SIA5, TCN2, APOBR, ACTL7B, CCDC40, OS9, NPFFR1, FOXH1, FUZ, SYN3, DPYSL4, CTSA, KHDC1L, TARS2, DKKL1, SLC15A3, DYRK1B, MOCS3, NTAN1, RANBP3, NTNG2, FRS3, TTC33, RND1,
UBXN6, MEF2B, AMH, SLC9A8, CA5B, ZMYND10, MYO1A, RND2, ASPHD1, PFKFB3, CXCL14, PROZ, CELSR3, KIAA0319, GFM1, KEAP1, JPH3, ACR, SIGLEC1, WDR25, FOLH1, SLC38A7, TBXA2R, RANBP10, TPBG,
RIMS3, PIGQ, ZNF10, HCAR3, MSR1, FETUB, TXNRD2, HECTD3, POU2F3, PPT1, AMN, CDC34, KCNE1, SLC30A1, CD83, IFNG, TERT, COQ10B, VTCN1, CLCN4, CRYBA4, LCE2B, CFAP46, SDCBP, PI4KB,
EFCAB6, XAB2, DDX60, BLOC1S1, BEST2, PTMS, ARVCF, IRGC, CCDC88C, NEO1, NEK11, DNALI1, SEMA5A, CYP39A1, CD300A, ZFPM1, P2RX3, MYL9, PRX, IL1B, C2CD3, CDIPT, B3GALT4, ZNF197, PSENEN,
CUZD1, HAO2, ENTREP2, VENTX, MOB3B, KDM8, TUBB2B, RNF167, FAM110B, MICALL2, CLASP1, TAS2R1, SP2, ZNF195, ZBBX, FCGR2B, SUPT5H, TMEM158, CCL8, OAS1, BCAS2, RIPPLY3, EGR4, MAGEA1, TTI1

Decreased expression (848):
DDIT4, TM9SF3, ASCC3, MSMO1, PCBD1, UBE3C, CRTAP, PYGL, TMEM109, MYC, ECD, LBR, MNAT1, PSMG1, BZW2, NCK2, AXIN1, DHRS7, EPRS1, TIMM9, TCERG1, PGM1, ANAPC1, CDK4, CDC20,
IARS2, TSEN2, IARS1, MRPL3, CLNS1A, ADH5, DCTD, MRPL12, PARP1, DNM1L, PSRC1, ABCE1, MPZL1, SETD5, NME4, NUP205, PLK1, SYNE2, DSG2, SLC35F2, PUM2, AKT1, ATP6V1D, ELOVL6, LYPLA1,
MTREX, ENOPH1, B4GAT1, LDHD, CCNB2, TFB1M, CCNA2, NUP43, CSTF3, CLTC, TKT, GPHN, MRPL19, TAC4, POLE2, TOP2A, NHP2, CHEK2, DERA, ANXA7, NAT10, SDHB, SYPL1, TMEM168, GPD1L,
CDK7, NARS2, DNAJC24, PRMT3, NT5DC2, NUP37, ANXA2, MAP3K4, BACE2, EIF3E, MAPK13, CPNE3, CUL1, DDX50, NAA15, SMYD2, NUP133, IPO7, PHKB, RAD23B, IGF2BP2, MRPS33, CASC3, COMMD10, SQOR,
BLVRA, DYNC1H1, CNIH1, WAPL, KIFBP, METRN, COG5, SNX5, NIT2, PDSS1, APPL1, PRKDC, NPM3, MMS19, PPA1, RUVBL1, DHX29, TUBGCP4, AARS1, GRB14, CDK6, PRKCH, MRPS16, MEMO1, KIF20A,
AK4, GTF2E2, PUS1, REV3L, DDX10, CAPN2, HMGCS1, TATDN2, RBMX, TGFBR2, GDI2, G3BP1, PTPN12, CCT6A, GSK3B, SSBP1, GALNT11, CLOCK, RBM28, XPNPEP1, PPARG, GFUS, ALDH18A1, MRPL42, EP400,
LYRM4, SLC37A4, CDCA3, INPP4B, HMGA2, WWC2, FER, RPIA, AIMP1, IGFBP7, COASY, MBNL1, WDR12, CCT4, EIF2B3, PCDHB11, MCTS1, THEM6, ELAVL1, APOO, EIF4EBP1, HDDC2, SMARCC1, MRPS27, LRPPRC,
CSE1L, HEATR1, PUS7, SKIC3, TBC1D5, PPA2, NSMAF, ERC1, CUTC, ANKRD17, VWA8, NOC3L, GET1, CCNC, NCOA4, NBAS, UCK2, TMED10, FAM216A, PHACTR2, ARPC1A, SNUPN, COQ3, DDX46, AMDHD2,
PDS5A, XPOT, VPS35, EIF2D, MRPS35, MAD2L1, DLGAP5, GTF3C3, PFAS, GCSH, PYCR1, WASF3, SCMH1, FBXL4, GTF2H5, NCAPD2, MTHFD1, RDH11, DHTKD1, PMS1, MKRN2, DCPS, HNRNPA2B1, RAD50, NDUFS4,
ELP4, LARP1, USP13, TRIM44, CKAP5, EGFR, PAXIP1, KIF14, TOP2B, TRIM27, OLA1, BLMH, MDN1, KPNA3, PRMT1, LRBA, BRD7, ANAPC10, TSC22D3, DUS1L, NIPSNAP2, TFDP1, ITGA10, TMEM165, ACOD1,
DUS4L, MED28, PITX1, RMND1, SLC25A46, UIMC1, AK6, LARP4B, IPO5, IBTK, MSRA, TAF15, INSIG1, SEH1L, MUC7, SLC25A13, UQCR10, CDC123, TRMT11, SEPTIN9, DARS1, RPS5, NOL8, UCHL5, JADE1,
WDR43, KYAT1, FPGS, OXSM, POLR3K, MAP3K5, ATP5F1C, MGST2, NPR2, ZNF106, SLC2A4RG, GOLGA3, PARN, TRAP1, GMDS, FKTN, VDAC1, IMPDH1, MAPKAPK3, NPM1, RAP1GDS1, MRPL23, TIMM23, ZZZ3, ITGAE,
ZNF185, NOTCH2, PTER, SPTLC1, KDM1A, ACSL3, CCNB1IP1, CEP63, LSM6, SUMF2, PRB4, RHOT1, POGK, LARS1, PFKP, MRPS7, FBL, ZNF282, ARHGAP10, ZNF148, LPGAT1, GSTO1, NEDD4, HNRNPDL, AP3B1,
LMNB1, RPL6, RPL35, PCMT1, EXOC2, SLK, GNPAT, TMEM33, HSPD1, SIRPG, FKBP5, NR3C1, ASPM, HAUS4, DET1, COQ2, STX1A, SETD3, THG1L, RSU1, NUBPL, MAPKAP1, METTL8, PAFAH1B3, UTP20,
CRNN, MAP4K4, SNRPD2, AURKA, GSTM5, KIAA0586, HNRNPA3, ANXA3, TTK, XPO1, PHF2, CYFIP1, TACC3, HMOX2, FDFT1, CAPN7, PDCD2, PCOLCE2, RBMS1, DLAT, VTI1B, HELZ, MAPK9, TMEM243, SNX3,
RPL18, PEBP1, CAPN15, TSKU, SRP72, MELK, SET, RTRAF, CPPED1, MGA, SCARB1, GIN1, CMPK1, EIF2S1, SLC30A9, CDC23, PEX3, ALG9, SEMA4D, ANKRD27, RSL24D1, IMPDH2, SENP6, CYTL1, HSDL2,
SUSD6, NUP93, ASAP1, CCSER2, TBL1XR1, CCDC47, SEC23IP, RAB4A, NCAPD3, PCDHB16, KDELR2, GRSF1, PAICS, CCNG1, NUSAP1, MTERF3, NOL11, PDIA5, EIF4B, BAG3, GOLGA4, RAN, SEC16A, NSDHL, SERPINB1,
UNC13D, C1QBP, SCD, TTC27, HACD3, MAN2A1, GSPT1, FBXO17, LRRC20, GART, SYNCRIP, PSMA3, UGP2, GNAQ, AVEN, PMPCA, RBM14-RBM4, PRB3, PSMD14, EVL, EHBP1, ADNP, AP2B1, CAB39, NAP1L4,
NSA2, RIOX2, SRPX, PPP1R26, ANO10, TMEM126B, NUDT3, TBCA, IPO4, APBB2, TDP1, LTA4H, OXCT1, RDX, VPS26C, SLC35D2, ERH, ERLIN1, RXYLT1, USO1, TASOR2, SUCLG2, SMARCA4, SCRG1, NOP16,
BICD2, ENOSF1, SEPTIN7, POLR3D, ABCC4, SLIRP, DDX54, USP7, CERS6, VPS26A, DEPDC1, DCAF6, ODAM, RRP1B, EBNA1BP2, PRH1, SEPHS1, RPP40, ARFGEF1, CAND1, TMEM267, RAC2, UBR5, EIF4E, CLIP1,
ENO1, GEMIN2, LOC107986346, HEATR3, MRPL15, NSMCE4A, WAC, BRD3, MRPS2, MAP7, RNF103-CHMP3, ZMYM1, KIF2C, USP14, CDCA4, ANP32B, USP8, TBC1D4, RAI1, NLE1, CAPNS1, URI1, CASK, PRRC2B, SELL,
BMPR1A, MDFIC, POLR3B, PSTPIP2, NAA35, LPO, YAF2, DHCR7, CTAGE8, LSM2, NDUFB6, KANK1, CPSF6, RPS7, CAPRIN1, TAOK3, CCNF, CD151, PHB2, NCAPG2, AFG3L2, SLC41A3, CETN2, SLC29A2, UPF2,
HGH1, PEX7, WDR1, SLC7A1, EIF3J, STN1, NMD3, KYAT3, YME1L1, DNAJB1, CTPS1, ATP5PO, SLC25A2, XRCC5, SIAH2, ATP13A3, LAMC1, RABEPK, RBM47, NFKB1, LAMTOR3, RUVBL2, TALDO1, PRKAG2, IL16,
SERPINA2, FIRRM, RPS6KA3, EEF1E1, POLA1, FARS2, APIP, SEC24C, NCOA3, U2SURP, HSPA4L, DDX1, TXNRD1, MGAT4B, YARS1, GALNT15, ENTR1, NDUFAF4, TNKS2, BRIX1, TARBP1, ECPAS, ZBTB16, DPY19L4, UTRN,
UBE2K, IFNA13, COX10, SNRPA, SSB, GNB1, ARL5A, LAMB1, TLK2, POT1, CYP51A1, RPL26L1, LSM3, DEK, SLC16A7, HMMR, MRS2, HDAC2, TMEM38B, AK1, HMBOX1, CARS2, SH3YL1, PRMT5, FAF1,
RNF130, ITGA6, CENPF, AP1AR, TPX2, FXN, HSPB6, TBC1D1, NUP210, SRP9, FKBP3, SLC27A5, RAPGEFL1, AVL9, RPS15A, RPL22, PBK, ATP6V1G1, HACD1, ARPC3, GCFC2, RSAD1, UBE2V2, CDC25B, UBE2E1,
PPIH, STUB1, THOC7, C2CD2, CD33, ANP32A, BCAP29, WDR3, POLR3E, MBTPS1, TNPO3, ARL6IP5, RBMS3, PPP1R12A, PHC2, EIF5B, ATP1A4, NDUFAB1, RHOA, MTIF2, BIRC5, NUDT9, PNN, MED13L, PRB2,
NOTCH2NLB, TMPRSS11E, RABGAP1, SNRPF, SLC38A6, CLINT1, RNF14, ZNF274, PLXNA2, AGMAT, NNT, UFSP2, MICALL1, RACK1, SUPT16H, ELOVL2, THAP12, TRH, SNX6, PIGO, UQCRC2, HMGB2, GCN1, MGLL, THYN1,
PLA2G2A, CDKN3, CHD9, MYCBP2, CRYBG1, ATXN1, STOML2, MTDH, NEK9, REPIN1, RHOBTB3, SRSF9, ACTN1, ZMYND11, RMI1, OSGEPL1, SPRY2, PCNT, GPATCH8, TULP4, SEC61A1, ALG6, GPSM2, FAM184A, KIF11,
ERO1A, CUX1, TNIK, FOXO3, ABITRAM, MARCHF7, NDUFA10, LYZ, RWDD1, CCNI, MRPL24, PDSS2, RXRA, RPL14, PTBP3, CASP8AP2, FBXL5, AQR, FOXJ3, ACY1, NECTIN4, MRPL58, YIF1A, KRT76, SMARCD2,
JAK1, LTBR, HNRNPF, UAP1, SEC31A, SF3B3, LETMD1, DBF4, ZFAND1, INTS12, NOAZFP, BOP1, PDCD6IP, SLC6A15, TBC1D9B, SEC24B, LUC7L2, ZNF146, CHCHD3, BCL7B, ATP5F1A, SOAT2, TIMM13, ALG8, DCAF10,
ZNF26, ITM2A, RBM6, PRELID3A, PSMD8, FBXW2, GYS1, SRPRB, HDGFL3, PALS1, MAT2B, POPDC3, CCT7, PIK3R1, ADSL, PUDP, CD302, MPHOSPH9, MTHFD2L, NUCKS1, PSTPIP1, TMEM43, RPL12, FERMT1, BRD3OS,
PITRM1, CLDN18, NELFB, RPP30, SPOUT1, BARX2, DDX56, FCHSD2, REEP5, FBXL2, PDZD8, SMC5, RPL36AL, IDH1, GATD3, DNAJC7, NUDT6, NSD1, IFRD2, ATIC, ACADL, COPS4, CETN3, PPP2R5E, CENPA,
CCT3, CAV2, IRF2, MMP14, INTS13, TCTN3, MKI67, RPS27A, SLC19A1, PURA, DCXR, MLH3, RPL39L, DNAJC2, WASF2, BAZ1A, CPAP, RHCG, IL6ST, SAE1, GRID1, TWF2, RASSF4
